Organism: Homo sapiens
Source: Enrichr library Proteomics Drug Atlas 2023
Set type: proteins whose abundance changes after treatment with a compound
Resource: https://www.nature.com/articles/s41587-022-01539-0

Up-regulated or higher (285):
IL6ST CHAC2 ATP5F1E ZSCAN26 RAB36 TUBA4A ERI3 CD320 TUBA1C TIMM23B MYC ZNF226 ZNF286A FAM241B CABLES1 MARK4 RPS26 SH3BP4 KCTD12 KIAA0825 B4GAT1 XTBD1 PUM1 NADK POLR2J
PRRX2 DOHH SESN1 CASP2 NDFIP2 VCF1 CHST12 CASP6 SH3BP2 PRELID3B TMEM39B PISD ZNF483 LRIG3 DNAH2 ZNRF1 LSM10 TRIM11 NEMP1 WDR82 KLHL9 TRAIP SEZ6L2 SMAD9 PKM
FCF1 MFHAS1 PCNX1 PTMS DEPDC7 SLC38A7 GPX4 MAGEA2 BCORL1 ADCY10 RBMX2 SNU13 ZNF526 ZBTB43 SEC13 CCDC85B TTLL4 TRIM39 ABLIM2 HELQ GTPBP2 REV3L BCL3 UBTD1 CEP63
EXOG TMEM222 KLHL23 MBOAT2 CALHM2 BCL2L12 RNF138 MCF2L CFAP57 ARL1 TTC17 ADGRG6 HIPK1 FEM1A IL10RB HYKK KSR2 MRPS21 ATP5MF PABPN1 SNX33 ZNF225 RASA2 SLC35A4 B2M
SYT7 MAP3K1 FZD7 DLG2 LDHD STYK1 TTC3 ARF3 PDGFA ATG2B ENC1 PDP2 ALKBH7 EMILIN2 NEK6 ZNF367 ESAM TNS2 KIAA0930 AMD1 RBM20 GPD1 TBC1D13 NR1D2 AURKAIP1
H4C1 PFKFB3 TTC21B DCDC1 EIF6 EEF2KMT MAGEF1 ZNF101 FGF2 JPT1 TTN DNAH5 ZNF205 HOXA10 PTGES ZNF711 GATD1 ZFP30 CSNK1G1 CROCC2 SEL1L3 IPO7 LRRC58 USP18 CLN3
CCDC117 DUSP7 TMEM184C ABCA3 PIWIL2 SGK3 ZNF121 PDE3B KDM4D WDR20 ZC3H12C MSANTD2 ADM PGS1 SEC61A2 FBLL1 DDX46 ZNF696 LRRC8B RNF139 IER2 NIN TRIM23 FBXO46 LRRC7
AZIN1 HRH1 SP140 DDX39A KIZ BRD10 CTDSP1 UBE2W YPEL5 ITPRIPL2 ITGB2 CERS2 PROS1 RPS4Y1 ATP7B RAD52 WWC3 CCNG1 FBXO4 DCTD SLC6A9 KMT2B SLC39A14 RMDN2 SAMTOR
YAE1 MTG1 BCCIP ZMYND19 MYH7B ACTBL2 ATG14 P4HA1 DSTN RPS9 PIGU RAPGEF5 DGKE TC2N CCDC112 FBXL17 ABCA13 CCDC150 GNB1 PAFAH2 PTPRU PLD6 SON PHLDA1 RPL22L1
ALPP SAAL1 PRKCH ENO1 SHANK3 HEXD ASNSD1 NXT2 MTMR3 SARDH TOMM5 B4GALNT1 RPL10 PITX1 ARL6IP1 ARF4 ITPR2 CIAO1 PSMC1 H3-3A DENND5A IFT70A TMEM87B UBE2R2 MKS1
SRGAP3 CREBZF DCUN1D4 GALNT18 ASCC1 MTX2 TFDP2 CHMP4C ZNF557 ERVMER34-1 PTPRK DDN CCNDBP1 PJA1 PIP4P2 KLHL15 ALDH1L2 MCRIP2 WSB1 MLX AGAP2 LARP6 FAAH SYDE1 RNF8
CFAP58 MYO7B ZBED2 PFKFB1 MPZL2 CNTNAP1 GAPDHS ODC1 SYTL3 RETREG1

Down-regulated or lower (279):
RGS19, SLC45A4, IKBKG, BLOC1S5, ANGPTL4, CCDC112, TMEM51, YAP1, TMEM129, NDRG2, LIMCH1, LIX1L, HOOK3, PPP1R2, NUCB1, CCT6B, KIF26A, WHR1, ERCC1, SF3B4, PLEKHA2, TIMP3, GALNT14, CD63, SAXO6,
IGFBP2, HEBP2, TMEM231, PSEN2, CALU, RGS12, KLHDC3, STARD10, B3GNT3, MBP, ZNF839, FAM117A, SLC38A7, RAB12, OSBPL7, HIF1A, COA6, PARPBP, LSM5, EAPP, ZMYND19, CETN1, TTC33, PMS2, GGACT,
ZBTB43, MAPKBP1, ICAM1, CRIP1, TPST2, DAP, SPAG17, TSTD1, TMEM263, SQSTM1, PCIF1, SLC41A3, TIMM8A, PDLIM1, TTC9C, FAM110C, CASP10, OSER1, PHLDB3, STUB1, DNAH6, FBXL8, LYSMD2, ZDBF2, MZT2A,
MYORG, FHIT, ASAP3, RAB40C, UBE2G2, ARG2, GPRASP2, TAF6L, BSDC1, CSTF2, MCEE, ENSA, TCEAL8, CRELD1, HSPBAP1, LUC7L2, ALDH8A1, FOSB, ENTPD5, RGS3, RABGGTB, STMN1, ZNF436, DUSP22, B3GNT2,
TBC1D17, VGLL4, SLC6A17, CCDC32, CBLC, ADIRF, KIAA0513, CHCHD6, SIX5, TMEM248, IL13RA1, NOP10, GLA, NCAPH2, DPYSL2, TMEM128, GAREM1, HTT, PDLIM3, ATP6V1F, RNASET2, PITX2, CRELD2, KDM4C, QTGAL,
ZNF503, ATP5F1D, TSLIG1, DERPC, TACSTD2, CDC26, FAT3, G2E3, ELF3, CILP2, NFKBIE, PYGO2, ATOX1, STK33, JPT2, MYL6B, PSAP, ZNF513, TMPPE, DDX60, MYL6, MRPL12, PON3, ZBTB39, BTBD3,
ZDHHC3, ANKRD13C, IGF1R, ZNF675, ZFP64, UNKL, FARP1, ATP5ME, FBXL4, PTPRD, SIKE1, LRRC8B, PAFAH1B3, HECA, CIB1, ATP8B1, PHF1, NLGN2, NDRG1, SUMF1, MADD, MSRB2, EIF3C, AKT1S1, OASL,
PTPN21, KLF2, MPV17L2, PNPLA8, RAB36, CACNA1E, NR1H2, HDDC3, EGR1, CDC37, VMA12, ZBTB3, TMT1A, VAMP4, NCKAP1L, MYOM2, SNX15, NDEL1, GMNN, ACTB, PDE4DIP, OTUD5, RALGAPA1, PLEKHB1, TMCC1,
GCC1, ZC3H14, CMC2, DOHH, RBKS, GHITM, ADPRHL1, VGF, MYCBP, KLHL22, MPZL2, NAGPA, ZIC2, LRRIQ1, SMARCC2, NUP58, KDM5B, RMDN2, SLC2A13, AMACR, FKBP14, MISP3, PEX19, RNF185, ETS2,
PFDN1, KIAA0586, COX19, FGFR1OP2, MYO18B, ARID5B, ADSS1, FOXP1, COA3, RPE, TTC14, PTMS, GPN2, SLC16A6, SLC25A28, ZNF236, APOE, F2RL1, BBS9, FANCL, CNTRL, S100A11, LPP, JARID2, E4F1,
MNT, ZNF532, SPTBN5, FSTL1, MYZAP, DBI, SOS2, DBNL, MAX, COMTD1, FAM107B, MXRA7, ADPRH, EMC10, SC5D, MED8, CUEDC2, TMSB10, TGFB1I1, UVRAG, TULP4, RNF214, DDX46, MYBPC1, RAMAC,
DPY19L4, MCRIP1, KIAA1958, DDAH2

Set: Pirenzepine
